Organism: Homo sapiens
Source: Harmonizome dataset LINCS L1000 CMAP Signatures of Differentially Expressed Genes for Small Molecules
Set type: small molecule perturbation
Association: gene-small molecule associations by differential expression of gene following small molecule perturbation
Measurement: gene expression by L1000 assay

Increased expression (121):
- INHBA (inhibin subunit beta A)
- DUSP1 (dual specificity phosphatase 1)
- MPZL2 (myelin protein zero like 2)
- EREG (epiregulin)
- HMGCS1 (3-hydroxy-3-methylglutaryl-CoA synthase 1)
- LDLR (low density lipoprotein receptor)
- FGFBP1 (fibroblast growth factor binding protein 1)
- CLIP1 (CAP-Gly domain containing linker protein 1)
- LAMC2 (laminin subunit gamma 2)
- KRT17 (keratin 17)
- SPATS2L (spermatogenesis associated serine rich 2 like)
- NRG1 (neuregulin 1)
- TJP1 (tight junction protein 1)
- KCNK1 (potassium two pore domain channel subfamily K member 1)
- BTG3 (BTG anti-proliferation factor 3)
- MAP4K4 (mitogen-activated protein kinase kinase kinase kinase 4)
- KRT6B (keratin 6B)
- TSPAN5 (tetraspanin 5)
- DUSP3 (dual specificity phosphatase 3)
- S100A14 (S100 calcium binding protein A14)
- PHLDA1 (pleckstrin homology like domain family A member 1)
- DSP (desmoplakin)
- 1060P11.3
- MAFF (MAF bZIP transcription factor F)
- PRSS23 (serine protease 23)
- EDN3 (endothelin 3)
- TUBA1A (tubulin alpha 1a)
- ANXA3 (annexin A3)
- S100A2 (S100 calcium binding protein A2)
- RCAN1 (regulator of calcineurin 1)
- STX1A (syntaxin 1A)
- TPM1 (tropomyosin 1)
- FILIP1L (filamin A interacting protein 1 like)
- HBEGF (heparin binding EGF like growth factor)
- AXL (AXL receptor tyrosine kinase)
- RHOD (ras homolog family member D)
- ZBED2 (zinc finger BED-type containing 2)
- PSD3 (pleckstrin and Sec7 domain containing 3)
- MT1X (metallothionein 1X)
- PDLIM5 (PDZ and LIM domain 5)
- AHNAK2 (AHNAK nucleoprotein 2)
- TUFT1 (tuftelin 1)
- IGFBP7 (insulin like growth factor binding protein 7)
- PEA15 (proliferation and apoptosis adaptor protein 15)
- KRT16 (keratin 16)
- JUN (Jun proto-oncogene, AP-1 transcription factor subunit)
- HDAC9 (histone deacetylase 9)
- THBS1 (thrombospondin 1)
- PALLD (palladin, cytoskeletal associated protein)
- TACSTD2 (tumor associated calcium signal transducer 2)
- TSC22D2 (TSC22 domain family member 2)
- CALD1 (caldesmon 1)
- LRRFIP1 (LRR binding FLII interacting protein 1)
- PPARD (peroxisome proliferator activated receptor delta)
- SERPINB2 (serpin family B member 2)
- GPRC5A (G protein-coupled receptor class C group 5 member A)
- HOPX (HOP homeobox)
- SPRR1A (small proline rich protein 1A)
- INHBB (inhibin subunit beta B)
- GLIPR1 (GLI pathogenesis related 1)
- SH3BP5 (SH3 domain binding protein 5)
- MT2A (metallothionein 2A)
- FOXO3 (forkhead box O3)
- DSG3 (desmoglein 3)
- EPHA2 (EPH receptor A2)
- KLF6 (KLF transcription factor 6)
- PPP2CB (protein phosphatase 2 catalytic subunit beta)
- SFN (stratifin)
- FHL1 (four and a half LIM domains 1)
- YWHAH (tyrosine 3-monooxygenase/tryptophan 5-monooxygenase activation protein eta)
- KRT14 (keratin 14)
- DUSP14 (dual specificity phosphatase 14)
- GPX1 (glutathione peroxidase 1)
- EMP1 (epithelial membrane protein 1)
- ANXA1 (annexin A1)
- TNFAIP3 (TNF alpha induced protein 3)
- DSC2 (desmocollin 2)
- HLA-DQA1 (major histocompatibility complex, class II, DQ alpha 1)
- KLF7 (KLF transcription factor 7)
- CD58 (CD58 molecule)
- KRT6A (keratin 6A)
- GBP1 (guanylate binding protein 1)
- RRAS2 (RAS related 2)
- SDC2 (syndecan 2)
- PLAU (plasminogen activator, urokinase)
- FBN2 (fibrillin 2)
- CD24 (CD24 molecule)
- CD59 (CD59 molecule (CD59 blood group))
- FN1 (fibronectin 1)
- CREB5 (cAMP responsive element binding protein 5)
- TIMP3 (TIMP metallopeptidase inhibitor 3)
- DUSP5 (dual specificity phosphatase 5)
- ILK (integrin linked kinase)
- FOSL1 (FOS like 1, AP-1 transcription factor subunit)
- FHL2 (four and a half LIM domains 2)
- INSIG1 (insulin induced gene 1)
- F2RL1 (F2R like trypsin receptor 1)
- KRT5 (keratin 5)
- TRIO (trio Rho guanine nucleotide exchange factor)
- FERMT2 (FERM domain containing kindlin 2)
- TGFA (transforming growth factor alpha)
- PMEPA1 (prostate transmembrane protein, androgen induced 1)
- SPARC (secreted protein acidic and cysteine rich)
- MACF1 (microtubule actin crosslinking factor 1)
- ATF3 (activating transcription factor 3)
- EGFR (epidermal growth factor receptor)
- MICAL2 (microtubule associated monooxygenase, calponin and LIM domain containing 2)
- DIO2 (iodothyronine deiodinase 2)
- EZR (ezrin)
- CCN1 (cellular communication network factor 1)
- MYBL1 (MYB proto-oncogene like 1)
- ISG20 (interferon stimulated exonuclease gene 20)
- TNFRSF12A (TNF receptor superfamily member 12A)
- SPRR1B (small proline rich protein 1B)
- TUBB2A (tubulin beta 2A class IIa)
- SORBS2 (sorbin and SH3 domain containing 2)
- ELK3 (ETS transcription factor ELK3)
- CAB39 (calcium binding protein 39)
- AREG (amphiregulin)
- LAMB3 (laminin subunit beta 3)
- CDKN1A (cyclin dependent kinase inhibitor 1A)

Decreased expression (46):
- ALOX5 (arachidonate 5-lipoxygenase)
- ASS1 (argininosuccinate synthase 1)
- BCL6 (BCL6 transcription repressor)
- BEX3 (brain expressed X-linked 3)
- BHLHE41 (basic helix-loop-helix family member e41)
- CA12 (carbonic anhydrase 12)
- CDC25B (cell division cycle 25B)
- CDKN2C (cyclin dependent kinase inhibitor 2C)
- CHI3L1 (chitinase 3 like 1)
- CXCL8 (C-X-C motif chemokine ligand 8)
- DENND2D (DENN domain containing 2D)
- DHRS2 (dehydrogenase/reductase 2)
- DLGAP5 (DLG associated protein 5)
- DNAJC12 (DnaJ heat shock protein family (Hsp40) member C12)
- EIF4B (eukaryotic translation initiation factor 4B)
- EML3 (EMAP like 3)
- ERBB2 (erb-b2 receptor tyrosine kinase 2)
- GATA2 (GATA binding protein 2)
- GPX2 (glutathione peroxidase 2)
- HES1 (hes family bHLH transcription factor 1)
- HMOX1 (heme oxygenase 1)
- HOXA10 (homeobox A10)
- HOXC6 (homeobox C6)
- HOXD1 (homeobox D1)
- IDH1 (isocitrate dehydrogenase (NADP(+)) 1)
- IER3 (immediate early response 3)
- KAZN (kazrin, periplakin interacting protein)
- NRIP1 (nuclear receptor interacting protein 1)
- PCSK1 (proprotein convertase subtilisin/kexin type 1)
- PIK3C2B (phosphatidylinositol-4-phosphate 3-kinase catalytic subunit type 2 beta)
- PLBD1 (phospholipase B domain containing 1)
- PODXL (podocalyxin like)
- PPA2 (inorganic pyrophosphatase 2)
- PSAT1 (phosphoserine aminotransferase 1)
- PTCH1 (patched 1)
- PTGS2 (prostaglandin-endoperoxide synthase 2)
- PYCARD (PYD and CARD domain containing)
- QPRT (quinolinate phosphoribosyltransferase)
- RAP1GAP (RAP1 GTPase activating protein)
- RGS2 (regulator of G protein signaling 2)
- RHOBTB3 (Rho related BTB domain containing 3)
- RNF128 (ring finger protein 128)
- SORL1 (sortilin related receptor 1)
- TCN1 (transcobalamin 1)
- TRIB2 (tribbles pseudokinase 2)
- TSPAN8 (tetraspanin 8)

Gene set: BRD-K26997899_-666_HT29_6.0_h_10.0_um
